# Gcn5 Fgf Outputs Embryoid GSE104453 1

Organism: Mus musculus
Source: Enrichr library RNAseq Automatic GEO Signatures Mouse
Set type: genes differentially expressed between conditions of a GEO RNA-seq study

Up-regulated or higher (250):
Syngr2, Unc93b1, Ankrd40, Nol11, 1810010H24Rik, Trappc2b, Smyd4, Usp26, Phka1, Irf1, Slc7a4, Med13, Trf, Coil, Wdr45b, Eftud2, Tvp23b, Rabep1, Ralgapa2, Trim25, Il12rb1, Rapgefl1, Nprl3, Pigs, Pramel13,
Rapgef4, Trp53i13, Edem2, Ccdc191, Ube2z, Mageb11, Dmrtb1, Ccng1, Spag5, Drg1, Ndel1, Tap2, Fignl1, Tmem205, Cnp, Tex14, Eif4enif1, Acsf2, Chpt1, Selenom, Ccdc47, Scaper, Mtmr7, Galnt12, Cep68,
Rhbdl3, Tex2, Gbp10, Ccdc117, Fam114a2, Mtmr3, Fam228b, Gal3st1, Acadvl, Stx11, Rad51d, Aloxe3, H2bc26, Ncbp3, Prpsap2, Mettl2, Srpk2, Rnf167, Zfp652, Cyb561, Derl2, Rhot1, Socs1, Esr1, Sgsm2,
Pafah1b1, Tceanc, Med12l, Vps53, Hexim2, Commd1, Wfdc13, BC004004, Tapbp, Nsrp1, Gatm, Ccdc88a, Papolg, Pgs1, Pfkfb3, Taf15, Ocln, Gm2a, Pasd1, Mtif2, Inca1, Sil1, Parp14, Ghdc, Ywhae,
Spdl1, Ace, Sdf2, Epn2, Sertad2, H3f3b, Osbpl7, Map3k1, Stat5b, Nlk, Gid4, Tlcd2, Rasl10a, Klhl11, Mgat4b, Zrsr2-ps1, Il17rc, Coch, Pak4, Rtn4, Herc6, Cyb5d2, Tmem107, Nmt1, Trim41,
5730455P16Rik, Coasy, Zc3h6, Vps25, Pnrc1, Aftph, Cyfip2, Tmem101, H2-M3, Ezh1, Mxi1, Tapbpl, P4hb, Gnpda2, Syde2, Nbr1, Ints2, Psmb10, Ap1b1, Hk1, Ugp2, Cfap144, Smg8, Cnot6l, Tefm,
Stk3, Taok1, Sar1b, Cox4i2, Tubd1, Scpep1, Dnajc7, Ttc19, Oasl2, Rad51c, Smarcd2, Gm38393, Ggnbp2, Med1, Parp9, Npepps, Becn1, Nfix, Zkscan17, Gucy2e, Erlec1, Srp68, Ube2o, Acad12, Etnk2,
Gabra4, Dtx3l, Rffl, Pank3, Plekhh3, Rasd1, Ccdc112, Ube2b, Mrpl38, Nfe2l1, Akap10, Socs7, Lig3, Stxbp1, Sptbn1, Pex13, Ifi35, Xbp1, Mks1, Cyp2j9, Vps54, Slc43a2, Ift20, Sec24a, Camta2,
Mpg, Gosr1, Mettl23, Tubg2, Spop, Ganab, Ctc1, Aarsd1, Neurl4, Mien1, Cep95, Pnma5, Fmr1nb, Cntd1, Mgarp, Suz12, Narf, Tnip1, Mpp2, Spag16, Recql5, Bltp2, Neurog3, Ypel2, Stk10,
Mcts2, Ddhd1, Iqcb1, Nxf3, Trim37, Vmp1, Adam22, Serinc3, Tlk2, Sowaha, Prss38, Asb9, Brca1, Trim34a, Kdm5d, Syne1, BC003331, Usp34, Usp32, Rad50, Gm2420, Slc17a7, Pld2, Cntrob, Ube2g1

Down-regulated or lower (250):
Nccrp1, Cuta, Sfpq, Ddx39b, Ttl, Tmem119, Flvcr1, Morf4l2, Sall4, Pola2, Ddx23, Stmn2, AC152063.15, Gtf2h1, Slc6a6, Pkd1, Arrb1, Fbxo44, Siah1a, Snx30, Dido1, Gapvd1, Dlgap4, Hsph1, Atg16l2,
Dgcr8, Tsc2, Rbm19, Cdk2, Urm1, Slc37a3, Lins1, Tafa5, Pard3, Eloa, Dhrs4, Glyr1, Pinx1, Adam1a, Mon2, Pusl1, Isg20l2, Abhd5, Fgf5, Sephs1, Nkrf, Mex3c, Repin1, Cox6b1, Rbm45,
Evc, Gpc1, Smim15, Carm1, Usp10, Cdk4, Cby1, H3c7, Ctsl, Nolc1, Srsf1, Cln8, Emc8, Gm28438, Septin11, Apex2, Spring1, Fen1, Mapk4, Mthfsd, Wdr4, Sfxn2, Zfp746, Asb7, Il17rd,
Chtop, Ccdc86, Topors, Slc38a1, Dusp6, Vps26a, Cachd1, Sec16a, Spry2, Tubb5, Ipo9, Med22, Ncbp1, Apex1, Fem1a, Mad2l1, Atrnl1, Mthfr, Map1lc3b, Lcmt2, Ccdc124, Tspan13, Umps, Dffb, Zfp532,
Rcl1, Rrp9, Src, Lpcat1, Pcbp4, Trub2, Septin7, Sack1h, Vac14, Grb10, Nin, Zbed4, Mapk11, Trir, Gm10053, Szrd1, Nagpa, Telo2, Prpf4, Dapk1, Rad9a, Zfp64, Fiz1, Max, Gm42878,
Psmc4, D8Ertd738e, Nherf1, Zfp266, Tmem229a, Ube2m, Sae1, Xpo5, Gli1, Hnrnpdl, Smarcad1, Renbp, Suds3, Rtca, Gm14410, Mob2, Trip10, Memo1, Pkdcc, Rhot2, Cfp, Dnase1, Zc3h4, Gm21596, Mcf2l,
Rprd1b, Fbxl18, Slc6a11, Prpf31, Agpat3, Ppp2r1a, Sf3b4, Txndc5, Tarbp1, Snx8, Rrs1, Gga2, Arhgef40, Adrm1, Capza1-ps1, Igf2r, Sfxn1, Spred3, Srrt, Fastkd5, Ube2l3, Ccar1, Rrm2, H4c14, Prex2,
Srsf6, Rbm14, Utp15, Naa12, Clcn7, 2610318N02Rik, Hnrnph2, Ercc1, Def8, Gpx1, Gli2, Plxnb1, Tceal8, Zfp719, Ilf2, Lmnb1, Smarcd1, Flywch1, H13, Prpf4b, Gucy1a2, Akt1s1, Ctdp1, Cntfr, Ndufaf4,
Rbmxl1, U2af1, Trmt61a, Wtap, Sf3a2, Rrp8, Faap20, Scyl1, Adk, Tsen34, Sfxn5, Ndor1, Fam107b, Knop1, Tra2b, Zfp777, Erh, Zbtb2, Napa, Taf1c, Trip6, Fubp1, Stk16, Senp1, Tsr2,
Fam32a, Rtl1, Prpf19, Hnrnpd, Txn2, Ubc, Wdr77, Fgf17, Timm10, Actr1b, Tmem150a, Asb6, Pym1, Tuba1b, Ppp1r14b, Kat2a, Tmem126a, H2bc9, Mrpl50, Grk6, Ap3d1, Zfp553, Mettl1, Gpat4, Tfdp1

Study: GSE104453
